# BRD-K76885311

Organism: Homo sapiens
Source: Harmonizome dataset LINCS L1000 CMAP Chemical Perturbation Consensus Signatures
Set type: small molecule perturbation
Association: gene-small molecule associations by differential expression of gene following small molecule perturbation
Measurement: gene expression by L1000 assay

Increased expression (296):
MSRA, ATP1B1, HLA-DRB1, CD19, F3, MRPL36, C11orf21, PLAU, ADGRA3, PRRG3, FXYD1, ACSL4, ALB, ARHGEF9, SLC9A7, HLA-DRA, SLC13A3, SLC5A2, B3GNT4, SYPL1, SLC22A8, CALB2, PCDHGA9, APOH, MS4A1,
PGCKA1, CXCL12, ACTN2, SAV1, KLRK1, CES1, TSPAN8, MYO16, SLC22A6, RASAL1, PIP4K2A, AP1S2, USP22, BECN1, HLA-DMA, MFF, OPRD1, LMTK1, RTL8A, FZD8, POLDIP2, SOX10, URI1, MYRF, BCAS3,
CD79A, OPN3, TDP1, PTDSS1, CYP2C18, SERPINA3, SPAG4, TSPAN32, FGL1, CACNA1H, CRLF3, GABRP, KYNU, LAT2, POTEKP, MUC5B, ENOSF1, NTAQ1, TCL1A, DCTD, RALYL, SPANXD, AVP, SLC13A4, ATM,
PLP1, PRKCB, FUT3, SLAMF7, MAST1, CLEC2D, AOX1, SERPINB10, SERPINA4, NXPE3, DOK3, GAS7, MAP2K4, CRP, RPS25, SLC35B1, DARS2, KCNE2, FAM153A, SLF2, HLA-F-AS1, MAP2K3, CADM3, PPM1D, FES,
SLC30A9, MACROH2A2, ANKRD10, RPL26, KIF21B, FUT6, POLE2, LIAS, GNB5, ALPL, CTF1, ITIH2, ZIC1, CD37, S1PR5, HLA-DPA1, FGF9, KCNH4, UMOD, EEF1A1, TCN1, PLPP2, CHRDL1, H3-3B, CLIC4,
PLCL2, DEFB1, PRDM1, MIA, POPDC3, MYOM2, RALB, BEST1, SPG21, CSH1, NPHS2, SLPI, HP, TNNI2, FOXN1, PARD6B, PDIA2, TFAP4, LSP1, IGFBP4, GPR132, SCNN1B, HAAO, SHMT1, SLC25A40,
MTMR4, ANXA5, FPR3, PTH1R, SLC35D2, CAV3, DCAF7, PROP1, MPZ, CD74, LBR, ACSM3, LY86, OLA1, PADI3, SMNDC1, GRIK5, FGF1, CGB3, SOX9, EIF3F, PROM1, PRELID3A, AOC1, KIR3DL1,
PAX9, CDKN1C, IGFBP1, RCVRN, FGF6, SAA4, PARP11, NSG1, NPFFR1, CCNI, PNOC, FHOD3, MYBPH, ADRB3, ATP5MC1, SLC22A14, KPLCE, SOD3, OVOL1, SP140, PLAGL1, FGA, B4GALT5, MROH7, TGM5,
BCAS4, EEF1B2, ARPC5, KLK6, PLCG2, CMAS, AKAP3, PRSS22, GUF1, BARX1, AVPR1B, ADAM20, GPR37, PRIM2, USP32, CATSPERZ, CADPS2, EML3, C5, TMEM11, XPNPEP2, KLF3-AS1, EIF3H, HSD17B2, PZP,
EIF3E, GPR173, CAPN3, TMOD3, MYL11, CEP76, ADGRG2, PTPN22, ATP2C1, RPS17, MT1M, GRP, GAS1, ALDH8A1, CYTL1, BCL2L2, GLIPR1, SEPTIN11, PHGDH, EPN3, CLDN15, IDUA, PRKCG, AGPAT5, CCKAR,
CEP170, RPL14, IVNS1ABP, RAB3D, SYNGR1, RNF208, P2RY2, KLRG1, UBE2V2, FKBP6, DLX5, SLC43A1, RTF2, RFX1, FCGR2B, CDKAL1, GNG3, SATB2, GRM2, TBC1D1, JPT2, AFM, EREG, PDE8A, CD180,
PRLH, WDR91, RPS6KB1, SCML2, CA6, SLC6A15, SERPINA7, MYCBP, ACTL7A, ZCCHC24, SMCHD1, PIK3R5, DNAH3, LCP1, UEVLD, SFRP1, DHRS9, VPREB3, CBL, AKAP7, PCNP

Decreased expression (269):
PMM2, CD3D, GYPE, FAM110B, TBX3, CEP70, VAMP5, NECAP2, OCEL1, PLAAT2, CDH5, MMRN2, E4F1, RASIP1, MAP3K7CL, ZNF34, SETMAR, DCAF1, FLT4, SCO2, IFT140, HMGCL, SAP30L, VPS16, RFXANK,
VANGL1, TSPAN12, CIAO3, YAP1, STXBP2, ITPR2, TDRD1, TRAT1, CTAG2, SAC3D1, ZNF155, GTPBP10, KDR, RALA, NPR1, PATZ1, ECI1, CPLANE1, ZNF702P, ESM1, PNPLA4, FGF12, ADNP2, PIH1D1, IFT38,
NMBR, PHOX2B, DDO, DSG2, TESPA1, FAM50A, FOXE1, GPR4, COBLL1, GOLGA2P5, SH2D1A, FAM32A, VWF, DDX1, ZNF500, PXDN, ZNF345, ZSCAN5A, SPTLC3, SLC52A1, FAM13A, IFT70A, TMEM131L, RPH3AL, TRADD,
POMT1, ECH1, ZNF573, DPP4, REPIN1, ADAM3A, BMP6, MZF1, PRR14, AMOT, ZNF571, ZNF232, CSNK1E, CXCL9, KLF8, PGGHG, SNTB2, LCK, ZNF148, SCGN, ADGRB2, PHKA2, MRPS14, TMEM135, PXDC1,
ALPK3, GRK5, MMP12, DNM1L, LINC00939, RIC8A, NDUFB2, ZNF385D, KIF22, PELP1, TASP1, AMELX, GNG11, NKX2-1, FAIM, PCGF2, TTPA, PTK7, OVOL2, P3H4, CASP9, PARP12, ZNF302, CXCL10, IDH3B,
GCAT, GCN1, CENPE, NIN, ECE1, APOBEC1, CTSZ, MMP1, DRD1, CEP104, IRX5, RANBP10, TARBP2, PIN1, NSMCE4A, NR2C1, ZAP70, HOXC6, ADGRL4, PGM3, PPFIBP2, KIAA0040, PEF1, MAGEA11, PSG2,
FSTL4, RAI2, ZNF484, SH2B1, PRDM9, GYPA, RBCK1, PTPN4, LRP6, CNGA3, AKR7A2, CYSLTR2, PCDHA2, MORC1, JCAD, CEP72, ETAA1, IFT22, LZTFL1, LRP2, CDR2L, TRIB3, HMGXB4, FZD4, ERG,
FLT1, GORASP1, PAN2, RBM28, NR2C2, EGLN3, METTL22, TMOD1, ZNF133, GRIA3, ZNF544, ICAM2, SEMA3F, DCAF13, ACOXL, CDADC1, DOCK9, GLT8D1, POLR3B, GLRX5, CHERP, GPKOW, SUGP1, PPP1R11, CHGB,
THPO, EDIL3, OR2B2, AMMECR1, ZNF14, MYLK3, CER1, RARS1, B4GALT7, SPRED2, ACKR4, HES2, COG2, KPTN, EMP2, ZNF83, KIF20A, FYB1, IL33R, HIRA, CENPBD2P, AQR, ATG101, TIAL1, SLC38A10,
CRY2, DNAJC28, NSFL1C, UPF1, EWSR1, TIMM44, YJU2, RAG2, RHD, MTRF1L, NLRP2, PCDH1, LINC02249, CAV2, CACNB3, BTD, GRK3, PPP4R2, FAM174B, INTS11, JADE3, LZTR1, DYNC2I1, REEP5, ACTL6A,
PTPRM, ESRP2, PTOV1, EFNB2, TCEAL9, CERT1, GCDH, THAP7, PEX14, SKIC2, ANKRD6, SSPN, NPHP4, IGSF6, ORC2, HCRTR2, RNLS, DBP, ANGPT2
